Screen: Increased sensitivity to virus in STAT1−/− fibroblasts, Virus: Zika virus 0.5 MOI
Species: Homo sapiens
Database: BioGRID ORCS
Description: Negatively selected sgRNAs in surviving ZIKV-infected cell populations target candidate genes hypothesized to activate host proviral factors.
Cells: STAT1−/− fibroblasts (Fibroblast Cell Line)
Setup: Virus Exposure, 14 Days, Virus: Zika virus 0.5 MOI
Phenotype: response to virus
Library: Human SAM library in lenti-puro backbone (CRISPRa, activation, SAM (NLS-dCas9-VP64/MS2-p65-HSF1))
Format: Pool, negative selection
Genes scored: 23728
Analysis: MaGeCK
Hit criterion: Score.2 (p-Value) < 0.001 AND Score.3 (FDR) < 0.052
Study: Luu AP (2021), PMID 34834920

Hits (2):
- WWTR1 (WW domain containing transcription regulator 1): MaGeCK Score 1.43e-06
- RHOV (ras homolog family member V): MaGeCK Score 1.54e-06
